Organism: Rattus norvegicus
Source: Enrichr library DrugMatrix
Set type: genes differentially expressed in rat or human cells and tissues after a compound
Resource: https://ntp.niehs.nih.gov/drugmatrix/

Up-regulated or higher (243):
A2m, Abcb11, Actl6a, Adgre5, Akr1b1, Ammecr1l, Apcs, Apoa2, Asgr2, Atp1b1, Atp5pb, Atp6v1c1, Atp6v1f, Babam2, Banf1, Bri3, Btf3, C1qa, C1qb, C1qbp, C1qc, C2, C4bpa, C4bpb, C5h1orf210,
C9, Ca3, Calm2, Capg, Ccl5, Ccl6, Cd53, Cd63, Cd74, Cdc42, Cdo1, Cebpd, Cept1, Cggbp1, Chmp5, Churc1, Cib1, Clec4f, Clns1a, Comt, Cops4, Cox14, Cox7a2l, Cp, Cpt1a,
Cstb, Ctla2a, Ctss, Cxcl1, Cxcl9, Cyp2c22, Cyp2c6, Cyp7a1, Ddx27, Dnaja2, Dnase1l3, Dpp7, Dram2, Dusp11, Eif2s1, Eif5, Emc3, Fcgr1a, Fcgr3a, Fcgrt, Fcna, Flna, Fmo5, Fxyd2, Gadd45gip1,
Gbp2, Gda, Glyatl2, Gmfg, Gngt2, Gnmt, Gpnmb, Grpel1, Gsr, Gsta2, Gstp1, Hck, Hmga2, Hmox1, Hnrnpk, Hopx, Hsd17b2, Hspa8, Iah1, Icam1, Irf1, Itih4, Itm2c, Itpa, Jade1,
Kat2b, Kcnh2, Pnp, Laptm4b, Laptm5, Lcn2, Lgals3, Lgals3bp, LOC100910973, LOC120101643, LOC690768, Lurap1l, Ly86, Lyz2, Macroh2a1, Marchf6, Mgmt, Mgst1, Mrpl15, Mrpl17, Mrpl28, Mrpl9, Mrps23, Mrps33, Mrps5,
Nae1, Ndufa5, Ndufb11, Ndufb8, Nedd8, Nek7, Nfe2l2, Cbfb, Nipsnap1, Nme2, Npc2, Nupr1, Orm1, Ostf1, Pabir1, Pcolce, Pemt, Pgam1, Pigu, Plaat3, Plac8, Pnpla2, Polr2g, Ppm1b, Ppp1ca,
Prdx1, Prdx2, Prpsap2, Psma4, Psma6, Psmb10, Psmb7, Psmb9, Psme1, Psme2, Rab11a, Rab38, Retreg1, RGD1309362, RGD1561181, RGD1563521, RGD1564906, RGD1565157, Rheb, Rhoc, Ripk3, Rmi1, Rnd2, Rnf114, Rnf128,
Rnf7, Rpl12, Rps10, Rps11, Rps15, Rps6, Rps8, Rraga, RT1-Da, RT1-DMa, RT1-DMb, S100a4, S100a9, Samd9, Sdcbp, Sec11a, Selenof, Selenow, Serpina10, Serpina3n, Skap2, Slc31a2, Slc40a1, Slpi, Smad5,
Snrnp27, Sod2, Sp140, Spp2, Srd5a2, Srgn, Ssr2, Stat1, Stat3, Stk10, Sub1, Sult1e1, Tagln2, Tarbp2, Timm23, Tmem14c, Tmem256, Tmem50a, Tnfrsf9, Tor1aip1, Trappc6a, Trir, Tspan12, Tspan3, Ttc1,
Txn1, Txnip, Tyrobp, Ube2b, Ube2l6, Unc50, Upb1, Upp1, Use1, Usp18, Vdac3, Vim, Vps29, Vps36, Washc3, Wfdc2, Yipf5, Zfand6

Down-regulated or lower (357):
Aox1, Dpys, Coa5, Smpd1, Hibadh, Hsd17b10, LOC120102456, Hrg, Lrp1, Sparc, Selenbp1, Pmvk, Smim14, Cavin3, Slc10a1, Zfp36l1, Lamp2, Plg, Nit1, Atp5mc3, Ugt2b15, Nsdhl, Khk, Hectd1, Gck,
Ccdc47, Cyp3a23-3a1, Slc25a25, Gldc, Srd5a1, Eef2, Bckdhb, Hmgcs1, Retsat, Selenop, Ndufb5, Rcl1, Serpina3c, Rbm8a, Papss2, Cox7b, Pgk1, Csrp1, Azgp1, Acaa1b, Etfb, Dhrs3, Cfi, Fahd1, Esd,
Fetub, Ltap1, Amacr, Slc46a1, Ndufb10, Eci3, Abat, Nrep, Cyp51, Pklr, Stmp1, Csad, Nt5e, Cyp1a2, Abcc6, Abt1, Rps20, Prodh1, Itih3, Fbxw5, Slc22a18, Pdia4, Park7, Bkgd, Pah,
Rbp1, Phlda3, Pacc1, Avpr1a, Pex13, Kank1, Hsd3b7, Ugp2, Shmt2, Fth1, Ahcy, Ephx1, Ppa1, Cebpa, Pon1, Aadat, Ces1c, Id2, Sult1a1, Acaa2, Atp5f1d, G6pc1, Adh1c, Gclc, Serpind1,
Enpp3, Diaph1, Plbd2, Uqcrh, Aspg, Pecr, Acss2, Mxd4, Furin, Dgat2, Ppp1r3c, Gbe1, Ndufb7, Atp5po, Sephs2, Cyp3a18, Vegfa, Tspan31, Rab5if, Ehhadh, Atp5f1c, Acat1, Apoa5, Ndufs7, Cyb5a,
Cideb, Ethe1, Acads, Vtn, Aldh3a2, Dstn, Lage3, Gucy1b2, Btg2, Fmo3, Sigmar1, Secisbp2l, Serpina11, Ppp2r1b, Fabp1, Slc7a9, Tst, Os9, Phb2, Slc19a2, Acsl4, Vkorc1, Mrfap1, Cdc50a, Col18a1,
Atp5mc1, Amfr, Hp, Apoc1, Cpb2, C3, Rpl10, Sc5d, Wbp1l, Gls2, Fgb, Mst1, Fasn, Cth, Gckr, Dcxr, Ddc, Ei24, Sdhb, Pdia3, G0s2, Tuba1b, P4hb, Gc, Rida,
Rnase4, Gstm1, Gsta3, Rad23b, Acadm, Akr1d1, Sdhd, Tmed2, HSD3B, Msmo1, Rnf130, Adora3, Uso1, Mpst, Cldn3, Dnajc3, As3mt, Rpl23, Znrf1, Cyp2f4, Prodh2, Mpc1, Cpq, Aif1, Ftcd, Mgat4b,
Slco2b1, Prelid1, Lhpp, Cyp2c11, Acox1, Cyp2a2, Mif, Manf, Ak3, Nit2, Mpnd, Rpl29, Echs1, Pxmp2, Ang, Swi5, Otc, Abhd14b, Prkd3, Cyp2e1, Agpat2, Tmem205, Sdc2, Trap1, Slc25a10,
Lipc, Pgrmc1, Inhbe, Rarres2, Tram1, Pts, Mtarc1, Adtrp, Akr1a1, Baat, Haao, Mpp1, Dab2ip, Akr1c14, Dcaf4, Cuta, Ndufa3, Agt, Tm4sf4, Rpl39, Serping1, Fam120a, Pigr, Hal, Tacr1,
C13h1orf115, Pttg1ip, Cycs, Lcat, Chpt1, Popdc2, Adi1, Map2k5, Nr1h4, Rpl10a, Acly, Cyp4f6, Tsku, Eef1b2, Nedd4, Ivd, Osgin1, Atp5f1a, Isca2, Tmbim6, Fbp1, Tmed9, Psmd2, Ybx1, Dmgdh,
Psme4, Copz1, Cxcl12, Stac3, Rmnd5a, Slc37a4, Arhgef19, Nlgn2, Apoe, Pck1, Rnf10, Oaf, Dio1, Slc27a2, Lman1, Glod5, Helz2, Scarb1, Ldhal1, Gjb1, Serpina3m, Pon2, Dhtkd1, Cisd1, Sypl1,
Hsd17b12, Hspa5, Aldh6a1, Acsl1, Tsc22d1, Insig2, Akr7a3, Tpt1, Alb, Cox5a, Cmbl, Rps19, RGD1565889, Gclm, Pgap6, Stard10, Macrod1, Ppdpf, Ebp, Grhpr, Ctsc, Ctdsp1, Slc25a3, Cpn1, Eif4g2,
Sult2a1, LOC100125365, Tat, Hao2, Gamt, Cdh17, Rpl6, Pcbp1, Atp6v0b, Cxxc5, Prph, Pgrmc2, Acy1, Nfib, Kdelr1, Wbp2, Sumo3, Tm9sf2, Gabarap, Ubqln1, Crot, Myh9, Tmem150a, Cbs, Cdip1,
Fah, Ldha, Abcc2, Napa, Adhfe1, Creg1

Gene list: Lead (II) Acetate-200 mg/kg in Saline-Rat-Liver-5d
